Organism: Homo sapiens
Source: CytoSig, expression response to cytokine treatment

Most responsive genes, best first:
- Up: RCAN1, DUSP5, PTGS2, HBEGF, NR4A2, ZFP36, EGR1, DUSP1, GEM, CITED2, EGR3, RGS2, NDRG1, RGL1, EGR2, SYNM, UBE2J1, DNAJB9, YRDC, PLAT, INSIG1, NT5E, MAFF, AKAP12, JUNB, PRDM1, SLC4A7, EMP1, HSPA5, ETS1, TNFAIP3, TIPARP, APOLD1, HERPUD1, DDIT3, KLF4, PLPP3, FAM3C, IER2, SDF2L1, ULBP2, MCL1, IDI1, ARL4C, MIS12, SLC35G2, LBH, CRY1, LRRC8B, DUSP4, HMGCS1, IVNS1ABP, ID3, ITGAV, XBP1, EIF2AK3, MBNL1, COQ10B, KBTBD2, ATP8B1, SQLE, ATP2B1, RRP15, SLC39A14, MAP1LC3B, UGCG, TRIB3, HIVEP2, SUSD6, AMD1, ZCCHC14, DDX18, UGDH, MTHFD2, TNFAIP1, IGFBP3, MANF, UGGT2, EDEM1, ZNF281, IER3, B3GNT2, CASP3, NEDD4L, GOLPH3, KDM7A, PNO1, TRIM2, SLC30A1, HYOU1, BTG3, NRIP1, MOSPD1, ETF1, NFE2L2, HMGCR, CYCS, KLF10, BNIP2, CCNH, DDX21, TNFSF4, SOWAHC, MFSD6, DUSP10, TRIB2, B4GALT5, NAB2, PLXNA2, TMED5, SSH1, PLPP1, ZNF614, SMIM14, SMARCA5, PTS, KRT10, TFB2M, TRAF4, FILIP1L, CDK2AP2, SAT1, PPP1R15A, NRBF2, CD9, MOAP1, MTSS1, EIF1, GTPBP4, BRIX1, SLC25A37, MAK16, DIS3, ZBTB10, ELOVL5, TMEM41B, FKBP14, GFPT1, SOCS6, HAT1, MTDH, EDEM3, KLF3, SLC7A6, RAP1B, NOCT, SEC24D, CCDC47, NUDT15, RB1, ANKRD28, NAB1, RYBP, TMEM87A, SLC19A2, SDC4, NEK7, FJX1, CHMP2B, NDEL1, TSC22D2, CKS2, PNRC1, MAP4K3, DERL2, PLEKHF2, ACBD3, DBF4, TRAF6, OGT, SERPINB8, WTAP, CHSY1, AHI1, ATP1B1, EFNB2, SERTAD2, ZFP36L2, SRPRB, NLK, SLC52A2, KLF6, CSGALNACT2, GNA13, SETX, GCLM, TPMT, DEK, ADAM10, SEC23B, ATP1B3, ZNF267, RBM7, IL6ST, FOSL1, SAV1, CBFB, RNF138, MAPK6, ARF4, LZTFL1, GRPEL1, AKAP13, NDST1, SLC30A5, JOSD1, ACADM, GNL2, EOGT, SEH1L, RAD51AP1, NPC1, SNRPD1, METTL1, LRRFIP1, CD46, ZEB1, NAMPT, SERP1, MAFG, UPP1, KLHL2, TMEM208, CLASP2, PDE4D, TOB1, NXT1, KLF13, CREB3L2, PFKFB3, YTHDF3, EIF1AX, LRRC59, ATF4, IER5, ENTPD7, C6orf62, RAD23B, OPA1, EHD3, SLC38A1, HACD2, TMF1, TAF13, PSMD12, ARCN1, GALNT1, MSMO1, SEC61B, SMURF2, RC3H1, RPGR, GFM1, EHD4, GBE1, SLC2A1, ETNK1, SARAF, OSBPL3, RABGGTB, ITPKB, AP3M2, TSPAN13, WASL, E2F3, KPNA4, ETV1, UBE2W, NIP7, ARHGAP10, RIPK2, TDG, CRELD2, CCNE2, SACS, TUBB6, AFF4, HOMER1, JUND, NFKBIA, MLLT11, ZSCAN9, MTMR12, RFC3, ARG2
- Down: TXNIP, DDIT4, GADD45A, MN1, ENC1, NISCH, EDN1, ARL4A, CEP68, EPHB4, HDAC11, CHD8, ZMYND8, ZNF395, YPEL1, MED12, UAP1L1, TRIP10, TMEM187, KCTD12, CDKN1C, SSBP3, ADGRA2, ACIN1, CYFIP2, CCNJ, PEX11A, MEPCE, CDKN1B, PDLIM7, NMRK1, APEH, TAGLN, SLC2A4RG, ING4, GBP2, GPS1, NFAT5, NUP214, WASF2, DDAH2, PXN, BRD3, IP6K1, DNAJB4, MDK, TLN1, C11orf68, PRMT2, WASF3, RANGAP1, ECH1, RAB11FIP5, UBTF, SPOP, ZCCHC24, EFNA4, CDK16, PI4KB, RHOB, KHNYN, MAF, EFEMP2, PRKAB1, SRR, CBLB, MBOAT2, SEMA6C, GCNT1, CDC20, AHNAK2, PORCN, GGA3, ANKMY2, FYN, STAT1, CCDC88A, TRIM68, CACNB3, FKBPL, FAM50B, DOLK, REXO4, FBXL2, NPR2, POLL, GRN, MYH10, SF3A2, ZNF211, POLD4, FLII, SAC3D1, RAB3B, COG4, C2orf68, HCFC1R1, MYL6B, BRD8, ZFP36L1, MMS19, TTLL1, MSL1, THBS3, NIPSNAP1, FRMD4A, ZSCAN16, ZNF175, COL5A1, BCAR3, SPATA20, BLVRB, VAT1, TM7SF3, MPST, RAC2, ACAA2, PPFIBP1, SOX12, AKAP8L, NR2F6, PELI2, ANKRA2, TRIM45, MVP, ACOT13, ZMYM3, VPS28, CABIN1, PLCD1, OXLD1, ASMTL, DCAF11, FBXO42, XPO1, CXXC1, RPAP2, SNX17, ZC2HC1A, FAM193A, ARMC7, FASTK, PSMB8, VIPAS39, ZKSCAN1, MSRB2, POLR2L, RASSF7, STK11, THAP3, NFIB, PRR14, MKNK2, PNPLA6, MYLIP, BOLA1, RFXANK, ALDH7A1, SPR, PHKA2, AP1B1, MEN1, SRRM1, PSRC1, GLG1, WEE1, TFB1M, ZNF337, POLR2I, FLOT2, OGFR, CPT1A, PALLD, SLC25A36, ACP6, EHMT2, SPATA7, RPAP1, POLR2A, SSH3, ZNF358, MEIS1, ASH2L, CSNK2A2, GTF3C5, LETMD1, ZNF589, PAK2, KIAA0930, EIF4B, IRF9, PCYOX1, NDRG4, SORBS3, CBX6, ADA, CCNF, DDX51, A4GALT, PACS2, RBM38, PPDPF, TRAPPC9, ACO1, ZNF83, CEP295, TRO, USP20, KCTD2, CDK13, MED22, TAF4, DNAL4, C9orf40, MAPK3

Cytokine: VEGFA